Organism: Homo sapiens
Source: CM4AI KOLF21J CRISPRi Gene Perturbation Atlas, Harmonizome

Up-regulated genes (231):
ABCG5, ACSL5, ACTN4, ACY3, ADAMDEC1, ADGRF1, AGAP2, AKR1B15, ALG10B, ALOX15, ARF5, ARHGAP40, ARHGDIB, ARMC12, ART4, ASCL5, AVPR1A, AVPR1B, AZGP1, BARX2, BCL2L15, C10orf105, C3AR1, C4BPA, C5AR2,
C8orf74, CACNA1S, CACNG2, CALCA, CALML6, CARD16, CATIP, CCDC122, CCDC38, CCDC91, CCL25, CD68, CDK5R2, CDRT15, CELA3B, CFC1, CHRNA1, CHRND, CLDN2, CLDN34, CNPY3, CNTF, COG2, COMP, CPLX3,
CPO, CTXN2, DEFB131B, DHX37, DMP1, DNAAF6, DNASE2B, DNHD1, DOK2, DPEP2, DRC5, EBF3, ECE2, EFCAB3, ELAVL4, ELOA2, EMP3, ENPP2, EPPIN, ERICH6, EVPLL, FATE1, FITM1, FOXA2, FOXE3,
FOXS1, GAPDHS, GAPT, GATA4, GBX2, GH1, GIMAP4, GPR6, GRAP2, GRB10, GSTM5, GSTT4, GYS2, H1-8, H2BC1, H2BW2, HAPLN2, HBB, HGD, HHEX, HNF1B, IGFL3, IL1RAP, IL2RB, INAFM1,
INHBB, INTS6, ISL1, ITGB2, ITGB3, ITPKA, KCNA5, KCNJ1, KCNK1, KIF23, KRT20, LCMT2, LGMN, LILRA4, LIPK, LIX1, LOC124905976, LPAR5, LRRC15, LRRC4B, LRRC8D, LST1, MAD1L1, MAPK11, MARK1,
MAT2A, MB, MBD3L1, MDGA2, MORN5, MPIG6B, MYO1G, MYO7A, MYT1L, NAA40, NCF1, NEDD4, NIPSNAP2, NKX2-6, NPAS4, NPPA, NR1I2, NWD2, OAS2, OIT3, OOSP3, OOSP4A, PDF, PHGR1, PHKA2,
PHOX2A, PIH1D2, PIP4P1, PKHD1L1, PKP1, PLA2G2A, POLRMT, POMK, POU2AF1, PPP2R3A, PRAP1, PRDM13, PRODH2, PRSS41, PRSS55, PSKH2, PTAR1, R3HDML, RAB19, RASGRP3, RGS21, RSPH4A, RUNX3, SCG2, SCGN,
SCN1A, SCPPPQ1, SERPINB4, SERPINB5, SERTM1, SHCBP1L, SHF, SHROOM2, SLC10A6, SLC14A1, SLC16A11, SLC22A16, SLC22A7, SLC25A34, SLC29A2, SLC43A3, SLC6A4, SMLR1, SMYD1, SPACA5, SPCS3, SPINK13, SPRN, SSBP2, SSTR3,
STK26, STX17, STX19, SV2A, SYTL3, TAFA3, TEX13C, TKTL1, TLE7, TMEM121, TMEM52, TNFSF13, TP53AIP1, TREX2, TRIM55, TRIM59, TRIM74, TTLL11, TUBA3E, TUBA4B, TXNDC2, USH1G, VRK2, WDR17, WDR38,
WDR82, WNT4, ZFAND5, ZFYVE27, ZNF596, ZNF835

Silenced gene: ZNF678
